Gene set: BRD-K10882151_BO2 (inhibits RAD51)_VCAP_24.0_h_40.0_um
Species: Homo sapiens
Database: Harmonizome dataset LINCS L1000 CMAP Signatures of Differentially Expressed Genes for Small Molecules
Set type: small molecule perturbation
Association: gene-small molecule associations by differential expression of gene following small molecule perturbation
Measurement: gene expression by L1000 assay

Increased expression (52):
1060P11.3, ADM, AKR1B10, AKR1C1, AKR1C2, AKR1C3, ANXA4, AQP3, ATP1B1, BAG3, BTG1, CD36, CDKN1A, COXFA4L2, CP, DDIT4, DNAJB1, DUSP5, FOXO4, G6PD, GCLC, H2AC6, H2BC5, H2BC8, HMOX1,
HSPA1A, HSPA6, HSPH1, ID2, IGFBP3, INSIG1, KRAS, LBH, MARCKS, NRIP1, NTS, P3H2, PFN2, PLIN2, PLOD2, PLPP3, SLC2A1, SLC38A1, SLC7A7, TGFBI, TLE1, TM4SF1, TMEM45A, TNFRSF1A, TXNRD1,
UCP2, ZFP36L1

Decreased expression (35):
- MT1H (metallothionein 1H)
- LRIG1 (leucine rich repeats and immunoglobulin like domains 1)
- B3GNT1
- DDX3Y (DEAD-box helicase 3 Y-linked)
- CAPN3 (calpain 3)
- ABAT (4-aminobutyrate aminotransferase)
- ADI1 (acireductone dioxygenase 1)
- SFRP1 (secreted frizzled related protein 1)
- GPM6B (glycoprotein M6B)
- POLR2L (RNA polymerase II, I and III subunit L)
- MT1E (metallothionein 1E)
- LAMA3 (laminin subunit alpha 3)
- ANXA3 (annexin A3)
- HPGD (15-hydroxyprostaglandin dehydrogenase)
- F3 (coagulation factor III, tissue factor)
- IGFBP7 (insulin like growth factor binding protein 7)
- ST7 (suppression of tumorigenicity 7)
- GPX1 (glutathione peroxidase 1)
- FAM107A (family with sequence similarity 107 member A)
- SPOCK2 (SPARC (osteonectin), cwcv and kazal like domains proteoglycan 2)
- ANK3 (ankyrin 3)
- ATP1A2 (ATPase Na+/K+ transporting subunit alpha 2)
- UBE3A (ubiquitin protein ligase E3A)
- HOXA10 (homeobox A10)
- MREG (melanoregulin)
- TIMP3 (TIMP metallopeptidase inhibitor 3)
- EXOSC4 (exosome component 4)
- PALLD (palladin, cytoskeletal associated protein)
- MT1X (metallothionein 1X)
- MAPT (microtubule associated protein tau)
- MAB21L2 (mab-21 like 2)
- ARPP19 (cAMP regulated phosphoprotein 19)
- FERMT1 (FERM domain containing kindlin 1)
- MT1F (metallothionein 1F)
- SCGB2A1 (secretoglobin family 2A member 1)
